Organism: Homo sapiens
Source: Harmonizome dataset Tahoe Therapeutics Tahoe 100M Perturbation Atlas
Set type: drug perturbation
Association: gene-drug perturbation associations by differential expression of gene following drug perturbation
Measurement: gene expression by RNA-seq

Increased expression (100):
- GAPDH (glyceraldehyde-3-phosphate dehydrogenase)
- PKM (pyruvate kinase M1/2)
- EEF1G (eukaryotic translation elongation factor 1 gamma)
- EEF2 (eukaryotic translation elongation factor 2)
- HSP90B1 (heat shock protein 90 beta family member 1)
- FTH1 (ferritin heavy chain 1)
- MYH9 (myosin heavy chain 9)
- DCBLD2 (discoidin, CUB and LCCL domain containing 2)
- ACTG1 (actin gamma 1)
- LDHA (lactate dehydrogenase A)
- FLNA (filamin A)
- PDIA3 (protein disulfide isomerase family A member 3)
- ERO1A (endoplasmic reticulum oxidoreductase 1 alpha)
- ITPR3 (inositol 1,4,5-trisphosphate receptor type 3)
- GBE1 (1,4-alpha-glucan branching enzyme 1)
- P4HB (prolyl 4-hydroxylase subunit beta)
- PGK1 (phosphoglycerate kinase 1)
- RPS2 (ribosomal protein S2)
- LOC112694756 (uncharaterized LOC112694756)
- ZNF292 (zinc finger protein 292)
- APP (amyloid beta precursor protein)
- NDRG1 (N-myc downstream regulated 1)
- PABPC1 (poly(A) binding protein cytoplasmic 1)
- P4HA1 (prolyl 4-hydroxylase subunit alpha 1)
- SMAD3 (SMAD family member 3)
- HELZ (helicase with zinc finger)
- APLP2 (amyloid beta precursor like protein 2)
- LMAN1 (lectin, mannose binding 1)
- RPL13A (ribosomal protein L13a)
- CDCP1 (CUB domain containing protein 1)
- RACK1 (receptor for activated C kinase 1)
- MAL2 (mal, T cell differentiation protein 2)
- CALR (calreticulin)
- CCNL1 (cyclin L1)
- FHIP1A (FHF complex subunit HOOK interacting protein 1A)
- AP3S1 (adaptor related protein complex 3 subunit sigma 1)
- PPP1R13L (protein phosphatase 1 regulatory subunit 13 like)
- GNPDA1 (glucosamine-6-phosphate deaminase 1)
- BNIP3 (BCL2 interacting protein 3)
- YEATS2 (YEATS domain containing 2)
- PTPN12 (protein tyrosine phosphatase non-receptor type 12)
- SIPA1L3 (signal induced proliferation associated 1 like 3)
- PPP1R15A (protein phosphatase 1 regulatory subunit 15A)
- TBL1XR1 (TBL1X/Y related 1)
- SRRM2 (serine/arginine repetitive matrix 2)
- SEPTIN7 (septin 7)
- ARID1A (AT-rich interaction domain 1A)
- PFKFB4 (6-phosphofructo-2-kinase/fructose-2,6-biphosphatase 4)
- ANKRD17 (ankyrin repeat domain 17)
- DSG2 (desmoglein 2)
- BAZ2A (bromodomain adjacent to zinc finger domain 2A)
- BHLHE40 (basic helix-loop-helix family member e40)
- SF3B1 (splicing factor 3b subunit 1)
- PHC3 (polyhomeotic homolog 3)
- EGR1 (early growth response 1)
- YWHAG (tyrosine 3-monooxygenase/tryptophan 5-monooxygenase activation protein gamma)
- MYADM (myeloid associated differentiation marker)
- KPNB1 (karyopherin subunit beta 1)
- RAD23B (RAD23 nucleotide excision repair protein B)
- MYEOV (myeloma overexpressed)
- SMC4 (structural maintenance of chromosomes 4)
- RPL4 (ribosomal protein L4)
- SCRN1 (secernin 1)
- BPTF (bromodomain PHD finger transcription factor)
- RPS6 (ribosomal protein S6)
- SNX9 (sorting nexin 9)
- ARFGEF3 (ARFGEF family member 3)
- BMPR2 (bone morphogenetic protein receptor type 2)
- ZNF148 (zinc finger protein 148)
- WAC (WW domain containing adaptor with coiled-coil)
- B2M (beta-2-microglobulin)
- FXR1 (FMR1 autosomal homolog 1)
- PRKRIP1 (PRKR interacting protein 1)
- PCBP2 (poly(rC) binding protein 2)
- EGLN1 (egl-9 family hypoxia inducible factor 1)
- ESYT2 (extended synaptotagmin 2)
- ADNP (activity dependent neuroprotector homeobox)
- ITGA3 (integrin subunit alpha 3)
- CCND1 (cyclin D1)
- BAZ1B (bromodomain adjacent to zinc finger domain 1B)
- PLEC (plectin)
- ANKRD36 (ankyrin repeat domain 36)
- ANXA2 (annexin A2)
- KIF5B (kinesin family member 5B)
- SEPTIN2 (septin 2)
- LSM14A (LSM14A mRNA processing body assembly factor)
- PLS3 (plastin 3)
- MKI67 (marker of proliferation Ki-67)
- SLC2A1 (solute carrier family 2 member 1)
- GOLGA4 (golgin A4)
- SPOPL (speckle type BTB/POZ protein like)
- WDR45B (WD repeat domain 45B)
- SEPTIN9 (septin 9)
- RFX7 (regulatory factor X7)
- BLTP1 (bridge-like lipid transfer protein family member 1)
- SFXN1 (sideroflexin 1)
- NUFIP2 (nuclear FMR1 interacting protein 2)
- HELLS (helicase, lymphoid specific)
- HSP90AA1 (heat shock protein 90 alpha family class A member 1)
- BNIP3L (BCL2 interacting protein 3 like)

Decreased expression (100):
- TMSB10 (thymosin beta 10)
- MT2A (metallothionein 2A)
- ALCAM (activated leukocyte cell adhesion molecule)
- PAX8 (paired box 8)
- AHNAK (AHNAK nucleoprotein)
- RHEX (regulator of hemoglobinization and erythroid cell expansion)
- ASPH (aspartate beta-hydroxylase)
- HSPA5 (heat shock protein family A (Hsp70) member 5)
- ITGB8 (integrin subunit beta 8)
- TMSB4X (thymosin beta 4 X-linked)
- PTMA (prothymosin alpha)
- UBE2E2 (ubiquitin conjugating enzyme E2 E2)
- HMGA2 (high mobility group AT-hook 2)
- WWC1 (WW and C2 domain containing 1)
- BRIP1 (BRCA1 interacting DNA helicase 1)
- DLC1 (DLC1 Rho GTPase activating protein)
- CREB5 (cAMP responsive element binding protein 5)
- VCL (vinculin)
- LAMC2 (laminin subunit gamma 2)
- LRRFIP1 (LRR binding FLII interacting protein 1)
- RPL32 (ribosomal protein L32)
- HNRNPH1 (heterogeneous nuclear ribonucleoprotein H1)
- PHLDB2 (pleckstrin homology like domain family B member 2)
- PTPRK (protein tyrosine phosphatase receptor type K)
- RBMS3 (RNA binding motif single stranded interacting protein 3)
- FMNL2 (formin like 2)
- ABTB2 (ankyrin repeat and BTB domain containing 2)
- SVIL (supervillin)
- FTL (ferritin light chain)
- TPT1 (tumor protein, translationally-controlled 1)
- KRT7 (keratin 7)
- SRGAP1 (SLIT-ROBO Rho GTPase activating protein 1)
- RPLP2 (ribosomal protein lateral stalk subunit P2)
- DSCAML1 (DS cell adhesion molecule like 1)
- PSD3 (pleckstrin and Sec7 domain containing 3)
- SH3KBP1 (SH3 domain containing kinase binding protein 1)
- RPL31 (ribosomal protein L31)
- DIAPH3 (diaphanous related formin 3)
- INTS6 (integrator complex subunit 6)
- ZFP36L1 (ZFP36 like 1 zinc finger CCCH-type)
- RPS19 (ribosomal protein S19)
- BICD1 (BICD cargo adaptor 1)
- CCDC138 (coiled-coil domain containing 138)
- SPATA13 (spermatogenesis associated 13)
- GPR39 (G protein-coupled receptor 39)
- PPFIBP1 (PPFIB scaffold protein 1)
- S100A10 (S100 calcium binding protein A10)
- PICALM (phosphatidylinositol binding clathrin assembly protein)
- LAMA4 (laminin subunit alpha 4)
- RPL23 (ribosomal protein L23)
- ITGB1 (integrin subunit beta 1)
- DPP4 (dipeptidyl peptidase 4)
- RPS24 (ribosomal protein S24)
- NUCKS1 (nuclear casein kinase and cyclin dependent kinase substrate 1)
- ZSWIM6 (zinc finger SWIM-type containing 6)
- SEMA3C (semaphorin 3C)
- ADAMTS9 (ADAM metallopeptidase with thrombospondin type 1 motif 9)
- MTAP (methylthioadenosine phosphorylase)
- LPP (LIM domain containing preferred translocation partner in lipoma)
- LMNA (lamin A/C)
- GMDS (GDP-mannose 4,6-dehydratase)
- ATG7 (autophagy related 7)
- GNL3 (G protein nucleolar 3)
- DOCK4 (dedicator of cytokinesis 4)
- BCAR3 (BCAR3 adaptor protein, NSP family member)
- KAZN (kazrin, periplakin interacting protein)
- SLC20A2 (solute carrier family 20 member 2)
- FNDC3B (fibronectin type III domain containing 3B)
- UGGT2 (UDP-glucose glycoprotein glucosyltransferase 2)
- VMP1 (vacuole membrane protein 1)
- LUC7L3 (LUC7 like 3 pre-mRNA splicing factor)
- TBC1D8 (TBC1 domain family member 8)
- KRT86 (keratin 86)
- NR6A1 (nuclear receptor subfamily 6 group A member 1)
- MAML2 (mastermind like transcriptional coactivator 2)
- ADAM32 (ADAM metallopeptidase domain 32)
- RPS27A (ribosomal protein S27a)
- SPDYA (speedy/RINGO cell cycle regulator family member A)
- LIMCH1 (LIM and calponin homology domains 1)
- SCLT1 (sodium channel and clathrin linker 1)
- MYO1E (myosin IE)
- AP1S3 (adaptor related protein complex 1 subunit sigma 3)
- FHIT (fragile histidine triad diadenosine triphosphatase)
- AEBP2 (AE binding protein 2)
- EFCAB13 (EF-hand calcium binding domain 13)
- SP100 (SP100 nuclear body protein)
- IWS1 (interacts with SUPT6H, CTD assembly factor 1)
- CHST15 (carbohydrate sulfotransferase 15)
- THSD4 (thrombospondin type 1 domain containing 4)
- YWHAZ (tyrosine 3-monooxygenase/tryptophan 5-monooxygenase activation protein zeta)
- IQCJ-SCHIP1 (IQCJ-SCHIP1 readthrough)
- SRSF1 (serine and arginine rich splicing factor 1)
- RPS21 (ribosomal protein S21)
- JMJD1C (jumonji domain containing 1C)
- CTBP2 (C-terminal binding protein 2)
- KLHL29 (kelch like family member 29)
- NAA15 (N-alpha-acetyltransferase 15, NatA auxiliary subunit)
- ARHGAP26 (Rho GTPase activating protein 26)
- ANKRD11 (ankyrin repeat domain 11)
- MGAT5 (alpha-1,6-mannosylglycoprotein 6-beta-N-acetylglucosaminyltransferase)

Set: Medroxyprogesterone acetate_HEC-1-A
Medroxyprogesterone acetate perturbation in HEC-1-A cell line (Tahoe Therapeutics)
